Organism: Homo sapiens
Source: Enrichr library L1000 Kinase and GPCR Perturbations
Set type: genes differentially expressed after knockdown, knockout, mutation or overexpression of the named gene
Resource: https://clue.io/

Up-regulated or higher (300):
ABCC10, ADAMTS12, ADAMTS20, ADAMTS8, ADRA1A, ADRA1D, ADRB1, AFF2, AGFG2, AMELY, ANGPT4, ANKRD40, AP2A2, ARR3, ART1, ASIC3, AVPR2, AZGP1P1, BAK1, BCL2L10, BCL9, BCO1, BICDL1, BPNT1, BTF3P11,
BTN2A1, BTN2A2, CA5A, CACNA1C, CACNA1E, CACNA1G, CASP10, CDKL5, CDX4, CEACAM21, CEMP1, CHRNA4, CHRNB3, CHRNB4, CHRND, CHST10, CIITA, CMA1, CNTN5, CPN1, CRACDL, CRHR2, CRTAM, CRYAA, CRYBA1,
CRYGC, CTAGE11P, CYLC1, DAB1, DCLK2, DEF6, DENND2B, DIAPH2-AS1, DLGAP1, DPF3, DRD3, DTX3, ELL, ELMO2, ENTR1, ERCC4, ESRRB, ETS1, FAM193B, FCHO1, FGF21, FGF8, FKRP, FLJ21369, FLJ42627,
FOXB1, FOXD2, FOXE3, FTL, GABRQ, GABRR1, GATA4, GCGR, GCM2, GDF11, GDNF, GH2, GJA9, GOSR2, GPR4, GRID2, GRIN2C, GRK2, GSC2, GSG1, GSN-AS1, GTPBP1, H3C1, HCG4B, HCN4,
HCRTR2, HEXA-AS1, HIVEP3, HNF4A, HR44, HTR7, IFNA6, IL12RB1, IL3, INSRR, ITGB1, IVD, JAK3, JMJD6, KCNB2, KCNC4, KCNG1, KCNH6, KCNJ14, KDM8, KIR3DS1, KLHL1, KLHL35, LDLRAD4, LINC00588,
LMAN1L, LMX1B, LOC100130331, LOC100131298, LOC220077, LOC400084, LOC730227, LPAL2, LRIT1, LRRC3, LTC4S, LYZL6, LZTS1, MAGOH2P, MAPK4, MASP1, MATN1, MATN3, MAU2, MC3R, ME2, MECP2, MIP, MKRN3, MLL4,
MOS, MR1, MRPS18C, MTMR8, MTNR1B, MUSK, MYEF2, MYT1, NAG18, NCLN, NDST2, NEUROD4, NEUROG2, NF2, NGDN, NHLH2, NOS2, NOVA2, NPC1L1, NPVF, NPY2R, NTN3, OBP2A, OGFR, OR10C1,
OR10H2, OR2F1, OR2H1, OR2J2, OR2J3, OR7E156P, OSBPL7, PCDHA2, PCDHA5, PCDHA6, PDE11A, PDE12, PDE6C, PDE6H, PHAF1, PHLPP2, PIK3R4, PKD2L1, PLA2R1, PLCB2, PLEKHA6, PMCHL1, PMFBP1, POLR2A, POU6F2,
PRAMEF10, PRKG1, PROP1, PSG11, PTGER3, PTPRJ, PVT1, QTGAL, RAB40A, RAB9BP1, RAD21L1, RAI1, RARB, RARS2, RCVRN, RDH8, RELA, RFX1, RGS14, RHOC, RNF40, RPGRIP1, RPL10, RPL13A, RPL24,
RPS16, RPS2, RPS3A, RSPH6A, RXFP3, SARDH, SCAND2P, SCLY, SCNN1G, SEC14L3, SEMA3D, SIRT3, SLC13A2, SLC67A1-AS, SMAD6, SMG6, SMG7-AS1, SOCS1, SP3P, SPACA1, SPATA31F2P, ST8SIA2, STARD8, SUPT3H, SYDE1,
TAB1, TACR1, TACR3, TAP2, TAS2R14, TAS2R7, TBC1D2B, TBX1, TBX5, TBX6, TEF, THPO, THRA, TLX2, TMEM74B, TNP1, TPT1, TRAV8-3, TRD, TRIM3, TRIM46, TRMT1, TRPC3, TSPAN2, TUB,
TUBA1B, UPK3B, URB1, UTF1, VHL, WASF3, WIZ, WNT2B, WNT6, WRNIP1, YTHDC1, YWHAH-AS1, ZNF132, ZNF154, ZNF174, ZNF234, ZNF276, ZNF442, ZNF460, ZNF549, ZNF550, ZNF614, ZNF780B, ZNF79, ZSCAN2

Down-regulated or lower (300):
ASIC4, SLC2A4, SLCO1A2, BUD31, RGS6, PRKAG1, TREX2, VIPR2, DLEC1, NR2E3, RERGL, DGCR5, CNTNAP3B, BTBD1, IFT81, SLC66A1, RPL8, KCNA2, KCNK10, CNKSR2, PHF24, GLB1L2, TRPC5, TSPY1, COQ2,
ASTE1, SLC19A4P, AMOT, NOCT, QTMAN, CEP41, CD22, KCNK7, PPIF, RPL15, NF1, JMJD7, DYNC1I2, IL37, GP5, S100A5, EXOC6B, GPR107, PTPRB, GSTCD, LOC100507284, PRDM10, RPS25, CENPO, HSPBP1,
NSD3, ZNF646, RPL3, PRDM9, MTFR1, SCAF8, FAM182B, TMC7, SLC7A1, IQSEC2, APBA1, IFNW1, TTC27, ARHGEF12, LILRA3, FMO6P, SLC39A9, INPP5K, COLQ, OLAH, PDCL, CAMK2A, CYP11B2, USP22, IFNA14,
ITGB1BP1, FLJ11710, TRADD, LIM2, ALOX12B, PDE3A, RPL11, CRYGB, IFNA10, NPFFR1, HAPLN2, PPP1R3A, ZNHIT3, NSUN7, CBL, AKIRIN2-AS1, BAIAP2L2, MC2R, DPF1, APBB2, PCGF3, REST, BRAP, OR7A17, MPL,
CELF3, FAM153A, KEAP1, DTNB, CCDC33, GPATCH3, LOC399904, BRF1, PCDHGB5, RER1, RPL4, LINC01587, TYRO3, KXD1, BMP10, GDAP1L1, TRMO, WASHC5, UBE2W, APC, EPN1, MYO9A, TTC1, SLC15A1, PDIA2,
CHRNE, PRY, AKAP3, CEP97, DNAI7, GAB1, CEP72, ANKS1B, KLHL18, A4GNT, VENTXP1, TGM5, SHC3, CDK5RAP2, PPIA, VCPIP1, COX16, CYTH3, EIPR1, PGRMC1, PREX2, NOX3, ZNF286A, ALOXE3, RAPGEF1,
MAG, RPN1, CFAP70, GALK2, KPLCE, ZNF3, IGHA1, ARPIN, SLC22A13, NYX, CYP2U1, MECOM, HCG9, CHRNA2, SPIN2A, C13ORF41, KIF24, CLUL1, RPS6, PF4V1, TUBB1, RIMS2, CYB561, PAFAH1B2, HPCAL4,
KPNA1, STUB1, SLC66A3, ERP29, TMED1, GGTLC2, KRT84, BTBD7, SPI1, TBC1D22A, FAM204A, NR6A1, MRPL20, NPEPL1, CCDC15, REG1CP, AVL9, POLG, TRNAU1AP, CCDC71, GPRIN2, RGR, STRN, DOHH, MSL3,
ZNF197, HTR1D, GSTZ1, TAF1B, KRT9, GOLGA2P5, IQCK, SHPK, DNM1, ELF2, CORT, ATP10A, KCNV1, IFNA21, CATSPERB, UNC13A, SOX30, GP6, PIGL, GFM1, IDI2-AS1, PCDHB12, HGC6.3, PSD, ATP4A,
OR3A3, GJC2, TUBA8, SMPDL3B, EMX1, EBNA1BP2, TPPP, ILK, VPS16, DOCK9, ZNF484, THAP3, SLC30A5, YIPF1, EDA, COG4, ENOPH1, KRTAP1-3, CDKL2, MOBP, GPATCH2L, KALRN, AP4M1, NRDC, CRYBB1,
BIN3-IT1, TEDAR, EEF1AKMT2, DLGAP2, CHD5, PHLDB1, IL3RA, DLG4, SEMA6B, LRRC8B, PDZD7, CCDC186, CDH9, TFIP11, STX7, GJA4, ICMT, ZIC4, EFCAB11, CFAP46, USP33, PNLIPRP1, SURF1, PTCRA, DNASE1L2,
IFNA7, INF2, FAM182A, LINC01963, TTC12, MKRN2, DNAI4, MYOZ3, UBE4A, SLC30A3, VAC14, MAML3, GPR157, C1QL1, FAM66D, RBM34, SPA17, NDUFAF5, CAMKK2, CACNG3, PDPK1, CASQ1, VPS50, AMHR2, GPR75

Gene list: NUAK1 knockdown 96h MCF7
